Organism: Homo sapiens
Source: Enrichr library RNAseq Automatic GEO Signatures Human
Set type: genes differentially expressed between conditions of a GEO RNA-seq study

Up-regulated or higher (250):
AARS1, ABCB6, ABHD4, ACAD11, ADPRHL1, ALCAM, ALG2, ANXA3, ARHGEF2, ASNS, ATF3, ATG13, AVPI1, AZI2, B4GALT4, BEX2, BHLHE40, BIRC2, BMERB1, BNIP3L, BTG1, C6orf132, CACNB1, CALR, CAMTA2,
CANX, CARS1, CBX4, CCDC163, CCDC91, CCPG1, CDC6, CDCP1, CDH13, CDK2AP2, CDKN1A, CEBPB, CEBPG, CHAC1, CITED2, CLGN, CMKLR2, CNN3, CRELD1, CRELD2, CRISPLD2, CSGALNACT1, CTH, CXCL2, CYP51A1,
DDIT3, DERL1, DERL2, DNAJB11, DNAJB9, DNAJC10, DNAJC3, DSTN, DUSP12, DUSP8, DYNLT3, ECM2, EIF1, EIF2S2, EIF5, EREG, ERO1B, ERP44, FBXO42, FGF2, FST, FYN, FYRD1, GABARAPL1, GABRG1,
GADD45A, GARS1, GATA6, GCC1, GDF15, GFPT1, GLRX, GOLGA5, GOT1, GPCPD1, GRB10, GTPBP2, H1-0, HERPUD1, HMOX1, HOXB9, HSP90B1, HSPA13, HSPA5, HSPB8, HYOU1, IARS1, IDH1, IDI1, IFRD1,
IGFBP3, IL6, INHBE, INSIG1, IRAK4, ITPRIP, KLF4, KLHDC7B, KRT17, KRT7, KRT80, LAMB3, LARP6, LBH, LIMA1, LIPA, LRRFIP2, LTF, LURAP1L, MACO1, MANF, MAP1LC3B, MARS1, MBNL2, METTL6,
MIA2, MICALL1, MOCOS, MSMO1, MYADM, NEU1, NFE2L1, NFIL3, NFKB2, NIBAN1, NPC1, NT5E, NTN4, NUCB2, NUPR1, OLR1, OPTN, OSBP2, P4HA1, P4HA2, P4HB, PCDH1, PCK2, PDE2A, PDIA3,
PDIA4, PDIA6, PFKFB4, PGM3, PHLDA1, PIGA, PLAC8, PLPP1, PMP22, PNPLA8, PNRC1, POLR3C, PPP1R15A, PPP1R3C, PRKAG2, PRPH, PRSS23, PSAT1, PSPH, PTP4A1, PTPRH, PVR, PYROXD1, QSOX1, RAB23,
RAB32, RBCK1, RCAN1, RDH11, RETSAT, RHOB, RIOK3, RND3, ROCK1P1, RRAGC, RTN4, RTRAF, SARS1, SAT1, SBDSP1, SDF2L1, SEC11C, SEC61A1, SEC61G, SEC63, SEL1L, SEL1L3, SELENOS, SEPHS2, SERP1,
SERPINB8, SESN2, SGTB, SLC1A4, SLC31A1, SLC33A1, SLC35B1, SLC35F6, SLC3A2, SLC6A9, SLC7A5, SLCO2A1, SLFN5, SMIM14, SMOX, SNHG32, SNHG33, SNRPGP2, SNTB1, SPX, SRGN, STAT5A, STC2, STT3A, STX5,
SYVN1, TCEA1, TCP11L2, TIMP4, TMED2, TMEM52B, TOM1, TPBG, TPTEP1, TRAPPC6B, TRIB3, TSC22D3, TXNIP, TXNL4B, UNC5B, VEGFA, VLDLR, VSIR, WARS1, WIPI1, XBP1, XPOT, YPEL5, ZFAND2A, ZHX2

Down-regulated or lower (250):
SPINK4, MRE11, NBEAL2, TGIF2, CMBL, IPO4, TMEM201, NPTX1, NET1, UBTF, CTSC, HNRNPF, RASA3, POP1, RBM14, SAPCD2, HNRNPA2B1, PCNA, KIF20A, PIEZO1, SLC47A1, FSTL4, HSPA1B, FHOD1, MAP2K6,
MYBL2, TGM2, NPNT, MCM4, SLC35F2, DUT, CDCA4, GNAZ, LBR, CDH24, TFAP4, DDX23, TBCD, ZNF488, PHLDB1, CAMKK1, OSBPL1A, SH2B1, DNM1, AVPR1A, HIVEP3, LMNB2, FPR3, EIF4B, UHRF1,
IFI44L, BUB1B, NDC1, KCNAB2, AMTN, ADGRL4, ITGB5, SLC12A3, ADORA1, CTDSPL, PMEPA1, ERMP1, SSBP4, SULF2, ITGB4, TMEM97, JUNB, LFNG, OAS3, LUM, PADI3, MYC, LIG1, KCNN4, RHOBTB2,
NES, TRIP13, NCAPD2, HSPA1A, TYMS, TYRO3, KIFC1, GIT1, SLC1A3, AKAP1, MPZL2, DENND2B, MARCKSL1, MEGF9, PROCR, GLI2, ASF1B, DDN, NELL2, EPHB6, OTULINL, IQGAP2, SELENON, SPTBN2, ACTG1,
FAM111B, AIF1L, SERPINB5, MEX3A, CYTH1, E2F2, KIF15, FSCN1, PLXND1, TNFSF10, CBX2, ZWINT, KIF18B, FEN1, MLLT6, ALDH1B1, CXCR4, PIEZO2, MYBBP1A, CADM1, GATA2, EFNB2, PDE3B, INF2, C1QTNF6,
VPS26B, ALDH3A2, EPHA7, PFAS, SLC29A1, AC068533.7, KIFC3, IGFBP4, S100A4, SCRIB, SPRY2, JPT2, MME, EGR1, RPA1, RRM2, MOB3B, WDR3, TCOF1, MAP3K14, TNS4, CCND1, RNF44, SERTAD4, DHX37,
ANGPTL2, ASIC1, PCLAF, POLR1G, STMN1, EFNA5, ADCY3, COLGALT1, DHFR, PTPRU, CDK1, TUBGCP4, MCM3, CHERP, SLCO4A1, UNG, MFAP2, OLFML2A, UCK2, SLC12A7, DUSP10, POLE, CCDC85C, CLUH, MYB,
CCNF, DLGAP5, MEST, SRSF2, ZSWIM4, SCFD2, TMT1A, LRP5, SKP2, CDCA7, COQ8A, MITF, RFTN1, HSPA8, ZNF703, F2R, CARD10, ABR, GEMIN4, TTYH3, ELK3, TNFRSF21, PHETA1, SMARCA4, KDM1A,
MCM6, PIK3R2, MMP2, TLL1, GPD1L, SLC19A1, LMNB1, HSP90AA1, FAM81A, ADGRG6, OAT, NCAPD3, RAVER1, LAMB1, HELLS, PTMA, FKBP5, NR3C2, NCS1, SMAD6, RNF157, PARP1, PLCXD3, FAM78A, THRA,
JRK, WIPF1, SCARA3, LGR4, SHISAL1, MCM2, NDRG3, ARHGAP18, DMPK, DDR1, EVPL, ADGRB2, WNK2, TTLL12, CD82, PLCB3, MTHFD1, TNFAIP2, CXXC5, IFITM1, SLC39A10, BMF, BCAM, PRPS2, MCM10

Gene list: Xbp1S Globally N-Glycan Distribution GSE112589 1
Study: GSE112589
